Set: serotonin-5633
Species: Homo sapiens
Database: Harmonizome dataset CMAP Signatures of Differentially Expressed Genes for Small Molecules
Set type: small molecule perturbation
Association: gene-small molecule associations by differential expression of gene following small molecule perturbation
Measurement: gene expression by microarray

Increased expression (96):
- ACRV1 (acrosomal vesicle protein 1)
- APAF1 (apoptotic peptidase activating factor 1)
- B3GNT4 (UDP-GlcNAc:betaGal beta-1,3-N-acetylglucosaminyltransferase 4)
- BICDL1 (BICD family like cargo adaptor 1)
- C4BPA (complement component 4 binding protein alpha)
- CALCA (calcitonin related polypeptide alpha)
- CCDC57 (coiled-coil domain containing 57)
- CCKBR (cholecystokinin B receptor)
- CCR5 (C-C motif chemokine receptor 5)
- CD1A (CD1a molecule)
- CD58 (CD58 molecule)
- CD80 (CD80 molecule)
- CDH11 (cadherin 11)
- CHRNA3 (cholinergic receptor nicotinic alpha 3 subunit)
- CNN1 (calponin 1)
- CRYM (crystallin mu)
- DCTN1 (dynactin subunit 1)
- DIAPH2-AS1 (DIAPH2 antisense RNA 1)
- DYNC1LI2 (dynein cytoplasmic 1 light intermediate chain 2)
- EDA (ectodysplasin A)
- ELK3 (ETS transcription factor ELK3)
- EPHB2 (EPH receptor B2)
- FBXO24 (F-box protein 24)
- FBXO41 (F-box protein 41)
- FN1 (fibronectin 1)
- FPR1 (formyl peptide receptor 1)
- G0S2 (G0/G1 switch 2)
- GABRQ (gamma-aminobutyric acid type A receptor subunit theta)
- GLT8D2 (glycosyltransferase 8 domain containing 2)
- GNAO1 (G protein subunit alpha o1)
- GPM6B (glycoprotein M6B)
- GPR153 (G protein-coupled receptor 153)
- H3C1 (H3 clustered histone 1)
- H3C11 (H3 clustered histone 11)
- HCN2 (hyperpolarization activated cyclic nucleotide gated potassium and sodium channel 2)
- HDC (histidine decarboxylase)
- HFE (homeostatic iron regulator)
- IFI27 (interferon alpha inducible protein 27)
- IFI6 (interferon alpha inducible protein 6)
- IHH (Indian hedgehog signaling molecule)
- IL2RG (interleukin 2 receptor subunit gamma)
- ITGAX (integrin subunit alpha X)
- ITGB3 (integrin subunit beta 3)
- JAK3 (Janus kinase 3)
- KCNH2 (potassium voltage-gated channel subfamily H member 2)
- KCNK2 (potassium two pore domain channel subfamily K member 2)
- KLHL18 (kelch like family member 18)
- KMO (kynurenine 3-monooxygenase)
- LAMB4 (laminin subunit beta 4)
- LAMP1 (lysosome associated membrane protein 1)
- LILRA6 (leukocyte immunoglobulin like receptor A6)
- MAPK8 (mitogen-activated protein kinase 8)
- MED25 (mediator complex subunit 25)
- MMP11 (matrix metallopeptidase 11)
- MPZ (myelin protein zero)
- MUC5AC (mucin 5AC, oligomeric mucus/gel-forming)
- MUC5B (mucin 5B, oligomeric mucus/gel-forming)
- MYOC (myocilin)
- MYOZ3 (myozenin 3)
- NCOR2 (nuclear receptor corepressor 2)
- NFKBIB (NFKB inhibitor beta)
- NOS1AP (nitric oxide synthase 1 adaptor protein)
- NOTCH4 (notch receptor 4)
- NOVA2 (NOVA alternative splicing regulator 2)
- OMD (osteomodulin)
- OR12D3 (olfactory receptor family 12 subfamily D member 3)
- PLAU (plasminogen activator, urokinase)
- PLD1 (phospholipase D1)
- PLXNB3 (plexin B3)
- PTGDS (prostaglandin D2 synthase)
- RAB3B (RAB3B, member RAS oncogene family)
- RANBP3 (RAN binding protein 3)
- RARRES2 (retinoic acid receptor responder 2)
- RPGRIP1L (RPGRIP1 like)
- RUNX1 (RUNX family transcription factor 1)
- SFRP4 (secreted frizzled related protein 4)
- SIRPA (signal regulatory protein alpha)
- SLC30A3 (solute carrier family 30 member 3)
- SLC52A1 (solute carrier family 52 member 1)
- SLC7A9 (solute carrier family 7 member 9)
- SPINK5 (serine peptidase inhibitor Kazal type 5)
- SPON2 (spondin 2)
- SSX1 (SSX family member 1)
- ST3GAL4 (ST3 beta-galactoside alpha-2,3-sialyltransferase 4)
- TAPBP (TAP binding protein)
- TMPRSS4 (transmembrane serine protease 4)
- TNFRSF1B (TNF receptor superfamily member 1B)
- TNFRSF25 (TNF receptor superfamily member 25)
- TNFSF10 (TNF superfamily member 10)
- UBE3A (ubiquitin protein ligase E3A)
- UPF3A (UPF3A regulator of nonsense mediated mRNA decay)
- VAV2 (vav guanine nucleotide exchange factor 2)
- WDR55 (WD repeat domain 55)
- ZNF639 (zinc finger protein 639)
- ZNF710 (zinc finger protein 710)
- ZNF76 (zinc finger protein 76)

Decreased expression (98):
- ABI3BP (ABI family member 3 binding protein)
- AFAP1 (actin filament associated protein 1)
- AKR1B1 (aldo-keto reductase family 1 member B)
- ARMC7 (armadillo repeat containing 7)
- BTF3P11 (basic transcription factor 3 pseudogene 11)
- C19orf73 (chromosome 19 open reading frame 73)
- CCDC71 (coiled-coil domain containing 71)
- CCDC85C (coiled-coil domain containing 85C)
- CHRNB2 (cholinergic receptor nicotinic beta 2 subunit)
- CLCN6 (Cl-/H+ antiporter 6)
- CLGN (calmegin)
- CXADR (CXADR cell adhesion molecule)
- CYP26A1 (cytochrome P450 family 26 subfamily A member 1)
- DENND5B (DENN domain containing 5B)
- DOK5 (docking protein 5)
- DRD1 (dopamine receptor D1)
- DUSP13B (dual specificity phosphatase 13B)
- EFNA3 (ephrin A3)
- ELOA2 (elongin A2)
- EPN1 (epsin 1)
- ERN2 (endoplasmic reticulum to nucleus signaling 2)
- FGF6 (fibroblast growth factor 6)
- FKBP1B (FKBP prolyl isomerase 1B)
- FRMD1 (FERM domain containing 1)
- GABRA2 (gamma-aminobutyric acid type A receptor subunit alpha2)
- GABRR2 (gamma-aminobutyric acid type A receptor subunit rho2)
- GCNT2 (glucosaminyl (N-acetyl) transferase 2 (I blood group))
- GFI1 (growth factor independent 1 transcriptional repressor)
- GNAT2 (G protein subunit alpha transducin 2)
- GRAMD1C (GRAM domain containing 1C)
- GRPR (gastrin releasing peptide receptor)
- GSTT1 (glutathione S-transferase theta 1)
- HOXB2 (homeobox B2)
- IFT140 (intraflagellar transport 140)
- IL4R (interleukin 4 receptor)
- ITGA3 (integrin subunit alpha 3)
- KANSL1L (KAT8 regulatory NSL complex subunit 1 like)
- KBTBD11 (kelch repeat and BTB domain containing 11)
- KCNMB4 (potassium calcium-activated channel subfamily M regulatory beta subunit 4)
- LIN7A (lin-7 cell polarity scaffold A)
- LINC00597 (long independently transcribed non-coding RNA 597)
- LLPH (LLP homolog, long-term synaptic facilitation factor)
- LRP5L (LDL receptor related protein 5 like (pseudogene))
- LRRC37A3 (leucine rich repeat containing 37 member A3)
- MACF1 (microtubule actin crosslinking factor 1)
- MANBA (mannosidase beta)
- MAPKBP1 (mitogen-activated protein kinase binding protein 1)
- MTHFD2L (methylenetetrahydrofolate dehydrogenase (NADP+ dependent) 2 like)
- MTNAP1 (mitochondrial nucleoid associated protein 1)
- NALF1 (NALCN channel auxiliary factor 1)
- NOL12 (nucleolar protein 12)
- OXCT2 (3-oxoacid CoA-transferase 2)
- PARP16 (poly(ADP-ribose) polymerase family member 16)
- PCDHGB5 (protocadherin gamma subfamily B, 5)
- PDE6B (phosphodiesterase 6B)
- PDK4 (pyruvate dehydrogenase kinase 4)
- PPL (periplakin)
- PREX2 (phosphatidylinositol-3,4,5-trisphosphate dependent Rac exchange factor 2)
- PRRG2 (proline rich and Gla domain 2)
- PRSS16 (serine protease 16)
- RAB3D (RAB3D, member RAS oncogene family)
- RANGRF (RAN guanine nucleotide release factor)
- RASSF8 (Ras association domain family member 8)
- RCBTB2 (RCC1 and BTB domain containing protein 2)
- RFXAP (regulatory factor X associated protein)
- RHBDD3 (rhomboid domain containing 3)
- RIN1 (Ras and Rab interactor 1)
- RIN2 (Ras and Rab interactor 2)
- RPL10L (ribosomal protein L10 like)
- RPL23AP32 (ribosomal protein L23a pseudogene 32)
- RWDD2A (RWD domain containing 2A)
- SLC12A6 (solute carrier family 12 member 6)
- SLC12A8 (solute carrier family 12 member 8)
- SLC2A8 (solute carrier family 2 member 8)
- SLC34A2 (solute carrier family 34 member 2)
- SLC9A8 (solute carrier family 9 member A8)
- SNX15 (sorting nexin 15)
- SOWAHC (sosondowah ankyrin repeat domain family member C)
- STRA6 (signaling receptor and transporter of retinol STRA6)
- SULT1B1 (sulfotransferase family 1B member 1)
- SYT17 (synaptotagmin 17)
- TIMM50 (translocase of inner mitochondrial membrane 50)
- TM6SF1 (transmembrane 6 superfamily member 1)
- TNFSF13 (TNF superfamily member 13)
- TNS2 (tensin 2)
- TOP6BL (TOP6B like initiator of meiotic double strand breaks)
- TTBK2 (tau tubulin kinase 2)
- UBXN6 (UBX domain protein 6)
- USP27X (ubiquitin specific peptidase 27 X-linked)
- VPS39 (VPS39 subunit of HOPS complex)
- ZDHHC14 (zDHHC palmitoyltransferase 14)
- ZFP37 (ZFP37 zinc finger protein)
- ZNF10 (zinc finger protein 10)
- ZNF446 (zinc finger protein 446)
- ZNF711 (ZFX family zinc finger ZNF711)
- ZNF750 (zinc finger protein 750)
- ZNF787 (zinc finger protein 787)
- ZNF862 (zinc finger protein 862)
